Organism: Homo sapiens
Source: Harmonizome dataset Tahoe Therapeutics Tahoe 100M Perturbation Atlas
Set type: drug perturbation
Association: gene-drug perturbation associations by differential expression of gene following drug perturbation
Measurement: gene expression by RNA-seq

Increased expression (67):
NEBL, APBB2, HSP90B1, RHOBTB3, GAPDH, GOLGA4, HSPD1, SLIT2, NDRG1, WDPCP, RAD51B, ATRX, EXT1, RPS19, ENO1, ITGA2, CANX, MED13, METTL15, CD44, EHBP1, NF1, PNISR, TRA2A, NCOR1,
KCNMA1, RPL30, BTBD9, TMCC1, P4HA1, CTNNA1, RUNX1, MT2A, PDE10A, PRKDC, NALF1, GNPDA1, MKLN1, VIM, LDHA, CNOT1, SERPINE1, CHD1, PPP6R3, BCLAF1, LIMS1, ATP1B1, RPL37A, NRG1, TPR,
ZMYND8, VMP1, FAM13A, KMT2E, PHIP, TMSB10, ARHGEF12, TEAD1, RPL11, RORA, RLF, SETD5, SERPINE2, GPC6, CBFA2T2, RPS6, EIF1

Decreased expression (76):
ERO1A, EGFR, CD55, IFIT2, LRP1B, ASPH, MAML3, NAMPT, WAC, PTMA, ANXA2, RBPJ, KMT2C, ZNF292, PARD3, PTK2, RPS27A, NUP58, NFAT5, SEMA3A, RTN4, UBC, PGK1, IGF2, POLR2A,
RAB10, PSD3, ROBO2, PITPNC1, PKM, SRPK2, FMNL2, RPS3, SMYD3, SLC2A3, PRKCA, RPL31, TMTC2, HNRNPC, SPTBN1, HSP90AB1, HSPA5, EEF2, DST, FNDC3B, TRIO, HSP90AA1, ACTN4, TPT1, EFNA5,
RPL23, PABPC1, YWHAZ, IMMP2L, ADAM10, SBF2, CCNI, FN1, RERE, FTL, PDE4D, TENM3, ANKRD11, ARID1B, BBX, MYH9, JMJD1C, CALM1, ROBO1, ZCCHC7, ZBTB20, MATR3, EIF2AK2, GBE1, HNRNPA2B1,
N4BP2L2

Gene list: Simotinib_NCI-H596
Simotinib perturbation in NCI-H596 cell line (Tahoe Therapeutics)
